Organism: Homo sapiens
Source: Harmonizome dataset LINCS L1000 CMAP Signatures of Differentially Expressed Genes for Small Molecules
Set type: small molecule perturbation
Association: gene-small molecule associations by differential expression of gene following small molecule perturbation
Measurement: gene expression by L1000 assay

Increased expression (75):
MT1X ZMAT3 GBP2 ANOS1 MAFB CCND2 WT1 BMP2 RSL1D1 PVALB CDKN1A IFI16 SAT1 RALGDS CXCL10 CHERP MT1E TAP1 BHLHE40 PRKACB LGALS2 1060P11.3 GCLC AREG PSMB8
SDC4 NCAM1 MIR22HG COL4A6 SERPINA1 FJX1 GBP1 AKAP12 CXCL11 AP3D1 MICAL2 BEX1 CYBB CD44 IFI27 ANKRD10 CD163 PRNP FOXJ3 CES2 FOSL1 IL32 HBEGF HMOX1 SPON1
CLDND1 SOX9 TIMM22 GAA ABCG2 ACKR3 ELK3 CLEC2B FOLR1 SF1 PSMB9 AXL EMP3 RAMP1 MFAP5 TBX3 GADD45A CTSS MT1F SPRY2 SLC16A1 ADO GPX1 EIF5A NACC2

Decreased expression (60):
SORL1 HMGB3 UBE2C DEFB1 AURKA CDC25A KIF20A CEACAM1 IMPA2 JPT1 EFEMP1 CDC20 TFAP2C MELK CCNA2 SEPHS1 HSPA8 CDKN3 DEPTOR H2AX CCNB2 HDGFL3 STMN1 TRMT5 TSPYL5
PBK GINS2 DEPP1 TOP2A LTF SMC4 KRT23 HMGB2 TFRC VAT1 AQP3 PRC1 HOXB7 CD24 ARMCX2 FABP4 COL5A2 DNAJC9 HOXC6 KDELR3 JCHAIN LMNB1 HMGB1 VOPP1 SAP30
DLGAP5 LUM CENPN TACSTD2 CENPA CENPU PAFAH1B3 PAPSS2 ADGRG2 WSB1

Set: BRD-K72414522_AZD-5438_MCF7_24_h_3.33_um
